Fiacitabine
Homo sapiens, Enrichr library LINCS L1000 Chem Pert Consensus Sigs

Set type: genes differentially expressed after treatment with a drug or compound
Resource: https://maayanlab.cloud/sigcom-lincs/#/Download

Up-regulated or higher (247):
ABCG2, ABHD17A, ACAT2, ADAM28, ADGRL2, AKR1B10, ALG8, ANO1, AP2B1, APOC1, AQP1, ARHGEF3, ARPC3, ASCL1, ASPH, ASRGL1, ASS1, AZGP1, B3GALNT1, BATF3, BBOX1, C1QBP, C3, CALCRL, CALD1,
CALR, CAPRIN1, CARHSP1, CASP8, CCK, CCT4, CD200, CD300A, CD40, CDC42, CDH1, CDK1, CDR2, CFH, CHI3L2, CHIC2, CHRDL1, CLDN10, CLDN4, CLDN7, CLDN8, CNTN1, COCH, COPB1, COX7A1,
CP, CRABP1, CRIP1, CSTA, CTNNAL1, CX3CR1, CYC1, CYCS, DEPTOR, DHRS2, DLK1, DNMT3B, DSP, EAF2, ECM2, ECT2, EHF, EIF5A, ELF3, ELF5, ENTPD3, EPCAM, ESRP1, FABP7, FADS1,
FKBP14, FOXG1, FRZB, GABRA5, GABRP, GALNT3, GINS1, GMDS, GNPTAB, GOLPH3, GOLT1B, GPC3, GPM6B, GPX1, GPX2, GPX3, GRB7, GTF2I, GUCY1A1, HACD3, HERPUD1, HES1, HEY1, HHEX, HMGCS1,
HPGD, HS3ST1, HSPA14, HSPA8, IDH1, IER2, ILF2, INSM1, IRF3, IRF6, ITGB1BP1, ITGB6, KHDRBS3, KRT13, KRT14, KRT16, KRT17, KRT18, KRT19, KRT7, LDAH, LTF, LXN, MAP7, MCM6,
MCUB, MEF2C, MKKS, MPZL2, MSL1, MSMO1, MUC16, MUC5B, NCALD, NDNF, NDRG2, NEFH, NFIB, NHERF1, NIT2, NLGN4X, NPIPB3, NPY, NPY1R, NTS, NUP85, NXT1, OLFM1, OPN3, PAK1,
PCNA, PDAP1, PEG3, PERP, PHLDA2, PIK3R3, PIN1, PIP, PITX1, PLPP2, PNKP, POLE2, PREPL, PROM1, PRPS1, PSAT1, PSMA1, PSPH, PTN, PTPRZ1, PUF60, RAB11FIP1, RBM3, RFC5, RPRD1A,
RPS4Y1, RPS5, RRM1, RRM2, S100A8, S100A9, SCG3, SCGB1A1, SCGB2A1, SCP2, SEC24D, SELENOP, SELENOT, SERP1, SERPINB5, SFPQ, SIAH2, SINHCAF, SKAP2, SLC15A2, SLC35A3, SLC38A2, SLC39A9, SLPI, SNAP25,
SNRPB, SPAG4, SPRR3, SSR3, ST6GALNAC5, STAR, STIMATE, STK10, STXBP2, SUB1, SUMO3, SUV39H1, TAC1, TACSTD2, TAGLN, TAP2, TCEAL4, TCF21, TCIM, TDO2, TESC, TF, TFPI2, TFRC, TLE5,
TM4SF1, TMEM165, TMEM259, TMEM267, TMEM45A, TPGS2, TPM4, TRIM29, TRMT2B, TSPAN13, TSPAN8, TUBB2A, TXNDC9, UBE2E1, UBE2K, UGP2, UNC50, UPK1B, VCAM1, VLDLR, VTCN1, YWHAQ

Down-regulated or lower (246):
SORBS1, MT2A, ABCC5, SLC35D1, HMOX1, COMP, HDC, TGFBI, QDPR, CDC42EP3, PCCA, SERPINB2, TPSAB1, IGFBP6, ACAA2, AREG, AQP9, POLG2, GABARAPL1, MAOA, ALOX5AP, LTBP1, ALDH6A1, BRD8, SPP1,
TSPAN7, BPTF, CLK4, GNAS, SECISBP2L, AFG2B, ALDH1A3, SRPX, AMOTL2, TOM1, PTX3, INHBA, RFNG, MT1H, MSANTD2, GEM, IFITM3, IL1B, NAV2, AXL, ZEB2, SH3BGRL3, ADAM19, ST6GALNAC2, FAF2,
CXCL3, PDZD8, RNASE1, IRS1, MT1E, ADGRA3, PLPP3, POLR2I, ENO2, DES, S100A10, BLNK, FXYD1, LAMB2, PRPF4, EMP1, ENO3, COL5A2, DLC1, ERBB3, ANPEP, SEMA3C, LPXN, FLVCR2, NMU,
PDE4D, EREG, ISG15, ZSWIM8, DEFA5, IRS2, RUBCNL, CFTR, FABP1, ERBB4, ACOT9, LPAR1, EIF4G3, AUTS2, MT1G, FBLN1, FGFR3, TIMP3, COL6A3, OLFM4, CYFIP2, PPP1R13B, MT1X, SLC25A1, PCDH9,
RELB, TWIST1, BCAR3, SCUBE2, REV3L, LIF, IFI6, DUOX2, RAC2, POSTN, TGFA, CLEC5A, OXA1L, FN1, TLR4, IL13RA2, CD44, TUBB6, HOXB7, DIP2C, ZEB1, MT1HL1, GTF2IRD1, TNK2, ABCA1,
RNF43, DNMBP, CKB, MS4A3, AGRN, COLEC12, LAMP3, FUCA1, ATP8A1, PDLIM4, PDGFC, FAM50A, MAFB, MMP9, TIMP1, CSF2RB, GDF15, CSGALNACT1, SMCHD1, CDH17, NPC2, CYP1A1, C5AR1, ACVR1B, RERE,
MGLL, CS, IL7R, REG3A, LGR5, DEFA6, REG1B, SPRY2, CPA3, METRN, ADARB1, LOXL2, APOD, DMXL2, EMX2, SMAD7, SLC6A8, RAB11FIP2, PGC, GPRC5A, SLC3A1, CDA, SPOCK1, NUSAP1, AOC1,
KCNJ2, PCOLCE, RBPJ, STC2, TFF3, ACSL1, CACNA2D2, DVL3, EPHB2, LRP4, SLC7A1, PBLD, PFKL, WBP4, DACH1, LEF1, CBX1, UFM1, CHI3L1, COL9A3, ADIRF, IFI44L, CAB39, SAT1, MSRB2,
COL5A1, REG1A, PRAME, CLC, CD9, AHCYL1, BCAM, DEFA4, EGR1, DNAJB2, SCG5, TNIP1, TPSB2, LAMA5, GNAI1, ZFP36L1, SPG11, POLR1D, CCR1, ZCCHC14, TENT5A, SLC75A1, ABHD6, MT1F, CST7,
GOLIM4, LPAR2, EFNB2, CEACAM8, ITPRID2, CXCL2, IFITM1, POU2AF1, TRAF3, CD74, PNOC, DPEP1, PFKFB3, COL6A1, TIAM1, CXCL1, JCHAIN, KANK1, SS18L1, BIK, OAT
